Gene set: CPC006 U937 6H-16-hydroxytriptolide-0.08
Species: Homo sapiens
Database: Enrichr library LINCS L1000 Chem Pert
Set type: genes differentially expressed after treatment with a drug or compound
Resource: https://clue.io/

Up-regulated or higher (128):
- ACSBG1 (acyl-CoA synthetase bubblegum family member 1)
- ACTL7A (actin like 7A)
- ADAMTS7 (ADAM metallopeptidase with thrombospondin type 1 motif 7)
- ADCY9 (adenylate cyclase 9)
- AKAP9 (A-kinase anchoring protein 9)
- AKTIP (AKT interacting protein)
- ALDH1A2 (aldehyde dehydrogenase 1 family member A2)
- ALG12 (ALG12 alpha-1,6-mannosyltransferase)
- ALG8 (ALG8 alpha-1,3-glucosyltransferase)
- ALOX5AP (arachidonate 5-lipoxygenase activating protein)
- APOA1 (apolipoprotein A1)
- ART3 (ADP-ribosyltransferase 3 (inactive))
- ASAP3 (ArfGAP with SH3 domain, ankyrin repeat and PH domain 3)
- ASMTL (acetylserotonin O-methyltransferase like)
- ATP2A3 (ATPase sarcoplasmic/endoplasmic reticulum Ca2+ transporting 3)
- ATP6V0A1 (ATPase H+ transporting V0 subunit a1)
- BABAM2 (BRISC and BRCA1 A complex member 2)
- BBIP1 (BBSome interacting protein 1)
- BCKDHB (branched chain keto acid dehydrogenase E1 subunit beta)
- BLTP1 (bridge-like lipid transfer protein family member 1)
- BNIP3 (BCL2 interacting protein 3)
- BTBD7 (BTB domain containing 7)
- C11orf58 (chromosome 11 open reading frame 58)
- CA3 (carbonic anhydrase 3)
- CACNA1I (calcium voltage-gated channel subunit alpha1 I)
- CALM1 (calmodulin 1)
- CALY (calcyon neuron specific vesicular protein)
- CASKIN2 (CASK interacting protein 2)
- CASP1 (caspase 1)
- CCL17 (C-C motif chemokine ligand 17)
- CDH8 (cadherin 8)
- CDY1 (chromodomain Y-linked 1)
- CHMP7 (charged multivesicular body protein 7)
- CIZ1 (CDKN1A interacting zinc finger protein 1)
- CLIC1 (CLIC family member 1)
- CLN3 (CLN3 lysosomal/endosomal transmembrane protein, battenin)
- CLOCK (clock circadian regulator)
- CLTA (clathrin light chain A)
- CLU (clusterin)
- CMAS (cytidine monophosphate N-acetylneuraminic acid synthetase)
- CMTM6 (CKLF like MARVEL transmembrane domain containing 6)
- CNOT7 (CCR4-NOT transcription complex subunit 7)
- DAPK1 (death associated protein kinase 1)
- DCAF6 (DDB1 and CUL4 associated factor 6)
- DPT (dermatopontin)
- DRD1 (dopamine receptor D1)
- EDNRB (endothelin receptor type B)
- ENSA (endosulfine alpha)
- EPS8 (EGFR pathway substrate 8, signaling adaptor)
- EPS8L1 (EPS8 signaling adaptor L1)
- EXT1 (exostosin glycosyltransferase 1)
- FAM30A (family with sequence similarity 30 member A)
- FBXO21 (F-box protein 21)
- FRMPD4 (FERM and PDZ domain containing 4)
- GABRP (gamma-aminobutyric acid type A receptor subunit pi)
- GPC1 (glypican 1)
- GRK6 (G protein-coupled receptor kinase 6)
- GTF3C2 (general transcription factor IIIC subunit 2)
- HFE (homeostatic iron regulator)
- HNRNPH2 (heterogeneous nuclear ribonucleoprotein H2)
- HUNK (hormonally up-regulated Neu-associated kinase)
- HUS1 (HUS1 checkpoint clamp component)
- IDH3A (isocitrate dehydrogenase (NAD(+)) 3 catalytic subunit alpha)
- IFT122 (intraflagellar transport 122)
- IFT74 (intraflagellar transport 74)
- IFT81 (intraflagellar transport 81)
- IGF2R (insulin like growth factor 2 receptor)
- IGFALS (insulin like growth factor binding protein acid labile subunit)
- IKBKB (inhibitor of nuclear factor kappa B kinase subunit beta)
- INO80B (INO80 complex subunit B)
- ISG20L2 (interferon stimulated exonuclease gene 20 like 2)
- ITGA8 (integrin subunit alpha 8)
- ITGB3 (integrin subunit beta 3)
- ITGB4 (integrin subunit beta 4)
- JMJD7 (jumonji domain containing 7)
- JUND (JunD proto-oncogene, AP-1 transcription factor subunit)
- KCNA2 (potassium voltage-gated channel subfamily A member 2)
- KIF22 (kinesin family member 22)
- KLHL20 (kelch like family member 20)
- KLK13 (kallikrein related peptidase 13)
- KYAT3 (kynurenine aminotransferase 3)
- LINC03124 (long independently transcribed non-coding RNA 3124)
- LRBA (LPS responsive beige-like anchor protein)
- MEAK7 (MTOR associated protein MEAK7)
- MIA2 (MIA SH3 domain ER export factor 2)
- MICOS10P1 (MICOS10 pseudogene 1)
- MLEC (malectin)
- MPP3 (MAGUK p55 scaffold protein 3)
- MTCL1 (microtubule crosslinking factor 1)
- NOX1 (NADPH oxidase 1)
- NPAS2 (neuronal PAS domain protein 2)
- NPBWR2 (neuropeptides B and W receptor 2)
- NPEPL1 (aminopeptidase like 1)
- NR2F6 (nuclear receptor subfamily 2 group F member 6)
- NR3C1 (nuclear receptor subfamily 3 group C member 1)
- NR4A2 (nuclear receptor subfamily 4 group A member 2)
- NSUN6 (NOP2/Sun RNA methyltransferase 6)
- P2RY2 (purinergic receptor P2Y2)
- PCMT1 (protein-L-isoaspartate (D-aspartate) O-methyltransferase)
- PKLR (pyruvate kinase L/R)
- PLXNB2 (plexin B2)
- PMP22 (peripheral myelin protein 22)
- PMPCA (peptidase, mitochondrial processing subunit alpha)
- PNLIPRP2 (pancreatic lipase related protein 2 (gene/pseudogene))
- PTMA (prothymosin alpha)
- PWP1 (PWP1 homolog, endonuclein)
- RAB3GAP2 (RAB3 GTPase activating non-catalytic protein subunit 2)
- RASA1 (RAS p21 protein activator 1)
- REEP4 (receptor accessory protein 4)
- RPA1 (replication protein A1)
- RPS16 (ribosomal protein S16)
- RREB1 (ras responsive element binding protein 1)
- SEC63 (SEC63 protein translocation regulator)
- SHTN1 (shootin 1)
- ST3GAL6 (ST3 beta-galactoside alpha-2,3-sialyltransferase 6)
- STAMBP (STAM binding protein)
- STUM (stum, mechanosensory transduction mediator homolog)
- STX16 (syntaxin 16)
- SYNRG (synergin gamma)
- TAF1A (TATA-box binding protein associated factor, RNA polymerase I subunit A)
- TBXA2R (thromboxane A2 receptor)
- TCF12 (transcription factor 12)
- TCP11L1 (t-complex 11 like 1)
- TM4SF1 (transmembrane 4 L six family member 1)
- WNT7A (Wnt family member 7A)
- WSB2 (WD repeat and SOCS box containing 2)
- XK (X-linked Kx blood group antigen, Kell and VPS13A binding protein)
- ZKSCAN4 (zinc finger with KRAB and SCAN domains 4)

Down-regulated or lower (110):
- SLC25A14 (solute carrier family 25 member 14)
- CASP3 (caspase 3)
- LOC100499177
- GZMA (granzyme A)
- CYP3A43 (cytochrome P450 family 3 subfamily A member 43)
- KAT6A (lysine acetyltransferase 6A)
- CALML4 (calmodulin like 4)
- ZNHIT2 (zinc finger HIT-type containing 2)
- EED (embryonic ectoderm development)
- CAST (calpastatin)
- SMNDC1 (survival motor neuron domain containing 1)
- NUS1P3 (NUS1 pseudogene 3)
- FKBP4 (FKBP prolyl isomerase 4)
- LPGAT1 (lysophosphatidylglycerol acyltransferase 1)
- TNFRSF4 (TNF receptor superfamily member 4)
- NUDT7 (nudix hydrolase 7)
- HTATSF1 (HIV-1 Tat specific factor 1)
- CCHCR1 (coiled-coil alpha-helical rod protein 1)
- DMAC2L (distal membrane arm assembly component 2 like)
- PFKL (phosphofructokinase, liver type)
- AGAP2 (ArfGAP with GTPase domain, ankyrin repeat and PH domain 2)
- KLHL21 (kelch like family member 21)
- CYLD (CYLD lysine 63 deubiquitinase)
- RAP2A (RAP2A, member of RAS oncogene family)
- HROB (homologous recombination factor with OB-fold)
- GNPDA1 (glucosamine-6-phosphate deaminase 1)
- FBN1 (fibrillin 1)
- PTPRF (protein tyrosine phosphatase receptor type F)
- YWHAE (tyrosine 3-monooxygenase/tryptophan 5-monooxygenase activation protein epsilon)
- IGHM (immunoglobulin heavy constant mu)
- ARF1 (ARF GTPase 1)
- PLSCR4 (phospholipid scramblase 4)
- RBMS1 (RNA binding motif single stranded interacting protein 1)
- ARIH2 (ariadne RBR E3 ubiquitin protein ligase 2)
- ARHGAP28 (Rho GTPase activating protein 28)
- CLPTM1 (CLPTM1 regulator of GABA type A receptor forward trafficking)
- NIPSNAP1 (nipsnap homolog 1)
- IKBKB (inhibitor of nuclear factor kappa B kinase subunit beta)
- CCNT2 (cyclin T2)
- SNTB2 (syntrophin beta 2)
- CHTOP (chromatin target of PRMT1)
- NOTCH1 (notch receptor 1)
- DAXX (death domain associated protein)
- XBP1 (X-box binding protein 1)
- CTF1 (cardiotrophin 1)
- DNAH9 (dynein axonemal heavy chain 9)
- CPTP (ceramide-1-phosphate transfer protein)
- CYRIA (CYFIP related Rac1 interactor A)
- FNBP1 (formin binding protein 1)
- ICAM3 (intercellular adhesion molecule 3)
- ACO1 (aconitase 1)
- DENND5B (DENN domain containing 5B)
- FN1 (fibronectin 1)
- ARL4D (ARF like GTPase 4D)
- DHRS2 (dehydrogenase/reductase 2)
- NRAS (NRAS proto-oncogene, GTPase)
- ANXA4 (annexin A4)
- CHAT (choline O-acetyltransferase)
- ATP2C1 (ATPase secretory pathway Ca2+ transporting 1)
- ZNF586 (zinc finger protein 586)
- QTGAL (queuosine-tRNA galactosyltransferase)
- ACAT1 (acetyl-CoA acetyltransferase 1)
- RECK (reversion inducing cysteine rich protein with kazal motifs)
- BCL10 (BCL10 immune signaling adaptor)
- AIP (AHR interacting HSP90 co-chaperone)
- RAB11FIP2 (RAB11 family interacting protein 2)
- ATP2B2 (ATPase plasma membrane Ca2+ transporting 2)
- BCR (BCR activator of RhoGEF and GTPase)
- CHEK1 (checkpoint kinase 1)
- HNF4A (hepatocyte nuclear factor 4 alpha)
- PMVK (phosphomevalonate kinase)
- DDX18 (DEAD-box helicase 18)
- KRT10 (keratin 10)
- DLGAP1 (DLG associated protein 1)
- GATA3 (GATA binding protein 3)
- IER3 (immediate early response 3)
- EIF5 (eukaryotic translation initiation factor 5)
- G6PC2 (glucose-6-phosphatase catalytic subunit 2)
- OXA1L (OXA1L mitochondrial inner membrane insertase)
- CEP83 (centrosomal protein 83)
- ATXN7L1 (ataxin 7 like 1)
- ADCY2 (adenylate cyclase 2)
- GAD1 (glutamate decarboxylase 1)
- RHOV (ras homolog family member V)
- ARL6IP4 (ARF like GTPase 6 interacting protein 4)
- IKBKE (inhibitor of nuclear factor kappa B kinase subunit epsilon)
- HAND2 (heart and neural crest derivatives expressed 2)
- LHX1 (LIM homeobox 1)
- CENPC (centromere protein C)
- OPLAH (5-oxoprolinase, ATP-hydrolysing)
- JMJD6 (jumonji domain containing 6, arginine demethylase and lysine hydroxylase)
- ABCF1 (ATP binding cassette subfamily F member 1)
- ATXN3L (ataxin 3 like)
- MNAT1 (MNAT1 component of CDK activating kinase)
- FUBP3 (far upstream element binding protein 3)
- EIF2B1 (eukaryotic translation initiation factor 2B subunit alpha)
- SGCB (sarcoglycan beta)
- EML3 (EMAP like 3)
- CALU (calumenin)
- CHI3L1 (chitinase 3 like 1)
- JADE2 (jade family PHD finger 2)
- CASP6 (caspase 6)
- CACNA1E (calcium voltage-gated channel subunit alpha1 E)
- TMEM97 (transmembrane protein 97)
- ARHGAP44 (Rho GTPase activating protein 44)
- EPHX2 (epoxide hydrolase 2)
- RPN1 (ribophorin I)
- BABAM2 (BRISC and BRCA1 A complex member 2)
- KCNF1 (potassium voltage-gated channel modifier subfamily F member 1)
- FGA (fibrinogen alpha chain)
